Set: LAMTOR2
Species: Homo sapiens
Database: Harmonizome dataset CM4AI KOLF21J CRISPRi Gene Perturbation Atlas
Description: late endosomal/lysosomal adaptor, MAPK and MTOR activator 2. The product of this gene is highly conserved with a mouse protein associated with the cytoplasmic face of late endosomes and lysosomes. The mouse protein interacts with MAPK scaffold protein 1, a component of the mitogen-activated protein kinase pathway. In humans, a mutation in this gene has been associated with a primary immunodeficiency syndrome, and suggests a role for this protein in endosomal biogenesis. Multiple transcript variants encoding different isoforms have been found for this gene. [provided by RefSeq, Feb 2009] (NCBI Entrez Gene Database, 28956)
Set type: gene perturbation
Association: gene-gene perturbation associations by differential expression of gene A following perturbation of gene B
Measurement: gene expression by RNA-seq

Increased expression (279):
CRX, HMX1, CNTN5, TNFSF4, CFAP54, TLDC2, ABCA8, ARMCX5-GPRASP2, LY6K, XKR3, THSD1, HLA-DPA1, LGALS4, MEIKIN, SPDYE11, NUDT18, GNRHR, TBATA, FMR1NB, BEST3, CIART, PTGS1, HSPA6, MYPN, KCTD4,
GREM1, GREM2, AMDHD1, IFNE, TMPRSS12, HTR4, PTPN7, C4BPA, IFITM10, HES7, GPR179, CTAG2, MEIG1, WDR64, IRX4, CD226, MS4A12, IFIT1B, C5orf46, NLRP7, DMRTC1, CNTFR, OR2A1, ACTG1, ENTHD1,
OR52A5, PLIN1, PON1, GGT6, DMP1, IFIT2, HES3, ATP13A4, MYO7B, UPK3B, PVRIG, RAET1E, ZNF98, SLC22A14, NTRK1, MYT1L, SIX3, SIX2, HRH1, SERPINE3, RIMBP2, ARHGEF38, GIMAP4, SEMA3G, TRIM77,
ARHGEF15, SUSD2, ADGB, HAS1, KCNT1, GYPE, MYH15, IAPP, SNX20, PTGDR2, VSTM2L, AIFM3, TRIM69, GOLGA6L4, CALCA, MEOX1, ZIC4, NLRP10, DQX1, KCNF1, MINAR2, CD53, GABRR2, JAML, P2RY13,
MUC13, SFRP5, RTL5, SPINK9, PLET1, BTNL9, CRYBB2, ESYT2, MATCAP2, GK3, WFDC1, SPACA9, SERPINB4, HPX, CYP24A1, DIPK1C, TSPAN19, KCNA3, ARMH2, GBX1, LMX1B, ACP7, TTC22, DRC1, C20orf204,
MEIOSIN, C1orf105, PPDPFL, MXRA8, GDPD3, NT5C1B, GPR68, CFP, LHX3, LHX2, CSF1R, GOLGA8K, MMP3, CMTM2, ZMYND15, AMER2, FGF18, SCGB1A1, IL23R, OR1B1, RHCE, DMTN, RUFY4, GOLGA6L10, FAM25G,
BNC1, FUT6, GH1, AQP1, KCNC2, GABRD, RSPH4A, TSNAXIP1, GP1BB, SERPINA5, MORC1, ZNF703, SULT1C3, TMEM275, LCP2, EDN1, HS3ST6, GIPC3, COMMD6, RPL37A, TMEM187, LYRM9, ITM2C, NIPSNAP2, UGP2,
ABCG1, PPP1R36, ZNF586, CCDC186, RPL18A, TRIM3, USP36, MAGEA4, SPG11, PPIE, PPP1CA, TKFC, RPS16, PIP4P2, APPL1, TRMT10A, IBTK, LRRC23, FUOM, GSTZ1, CIRBP, YIPF5, RPS25, RPS9, IFT70A,
CDH6, FAM90A1, MLIP, FBXO4, TECTA, PCDHB14, LRMDA, PCSK6, SLC11A1, NUDT1, PEF1, TPP1, UBB, PPFIA2, SELENON, SEPSECS, INCENP, RPS17, DYNC2I1, SH3BP4, RPL31, SEC22C, RPS2, FSTL1, FGFRL1,
DRAXIN, BSG, KLHL36, SUGP2, MARCHF2, RPL37, SPEN, YEATS2, NDFIP2, SNX12, FBXO30, RPL27A, HSP90AB1, HSPE1, RPL9, TMTC1, RPL7, CLN5, RPL19, TMX1, PSMB4, CLU, NPEPPS, MORN2, RPS4X,
SLC37A4, RBM43, EIF4A1, DDT, ACADS, VSTM4, FSCN1, VIPR2, RPS23, RPL24, RPS8, TMEM64, BRI3, PARP16, MARVELD3, CIAO2B, TMEM230, EIF4A2, TTN, PDE9A, CCZ1B, CKB, IGBP1, SQSTM1, PRKAB2,
CELF5, ZFTA, ZCCHC24, CHMP2A

Decreased expression (141):
RPH3A TCIRG1 RWDD2A LCTL CPXM1 TENT5C RAMP3 CLNK CD8B WDR72 SIAH3 LGR6 OR2AG2 NIBAN3 KCND1 BCO2 TSGA10IP ADAMTS4 OLIG1 FLI1 ABCG4 FSCN3 TEX11 ZNF843 CD247
XIRP2 IGFBP7 ATP2C2 HACD4 XKR9 TIAM2 TNFAIP8L2-SCNM1 TSEN34 XPR1 NPIPB2 MRPS17 SLC2A11 DHRS13 ZFTRAF1 ANXA2 ATF4 ARHGEF5 SLC4A5 CHRM5 SMAP2 ZNF429 BAALC TMEM67 SRGAP1 RMP24
HAP1 ABCC6 ERC2 SIK3 CCDC30 TMEM25 AVPI1 PCNX2 AUTS2 DPYD CACNG5 MAK PON3 SCD5 H2AC21 ZNF502 STRN4 ZCCHC8 C1orf202 SRD5A1 SF3B3 AEN SMG7 GSS GLI2
WASHC5 PARD3 RINT1 ZNF230 POLR3GL PLA2G15 LRRC39 HAPLN1 RSPH9 FRMPD3 SYNM ASCC3 DMXL1 NFS1 G3BP2 SUPV3L1 GSTA4 SECISBP2 LETM1 NEK9 SYNJ1 EVC ASPH RNF215 SLC30A5
TMEM243 CEP162 TSC2 CNOT1 FOXK2 TINCR PREPL PP2D1 C4orf36 GPHA2 AOC2 ALG1L2 SDCCAG8 ITGA5 MAP7D2 GRAMD2A EPC2 ERCC5 RAPGEF6 NECAP1 BLOC1S5 PDRG1 MRPS9 SAR1A CDK19
IKBIP MRPL42 C2CD3 ZNF681 FAM53B EMC3 CRTC1 DENND4C ACAP3 GLYATL2 MSS51 USP18 PLEKHB1 TMEM106B PPP5C TRAPPC2
